Organism: Mus musculus
Source: Enrichr library RNAseq Automatic GEO Signatures Mouse
Set type: genes differentially expressed between conditions of a GEO RNA-seq study

Up-regulated or higher (250):
1600014C10Rik, 1810055G02Rik, AB124611, Abhd11, Ahcy, AI607873, Aimp2, Ak2, Aldh3b1, Alg3, Alg5, Alox5, Anpep, Aoah, Aopep, Apobec1, Apobec3, Aprt, Arid5a, Atp1a1, B4galnt1, Batf, BC094916, Bcl2a1a, Bcl3,
Bst2, C1galt1c1, C3ar1, C4b, C5ar1, Casp4, Ccdc134, Ccdc86, Ccnd2, Cd244a, Cd300lf, Cd63, Cd74, Cdk20, Cdkn2d, Cebpb, Cept1, Chpf, Ciao2a, Cks1b, Clec4a1, Comp, Csf2rb, Csf2rb2, Cst7,
Ctsc, Ctsh, Ctsl, Ctsz, Cxcl16, Cyp4f16, Cyp4f18, Dab2, Ddx39a, Dennd2b, Dhx58, Dok3, Dph1, Dram2, Ebna1bp2, Ece2, Ecm1, Eed, Eef2kmt, Ehd1, Eif1a, Eif1ad, Eif4a1, Eif4ebp1, Eif5a,
Elovl1, Evi2, Evi2b, Fam241a, Fcgr3, Fcgr4, Fcgrt, Fgr, Fn1, Fpr2, Fth1, Fxyd5, Galns, Gba1, Gcnt2, Gm12250, Gm13237, Gm15501, GM20390, Gm5616, Gm9797, Gmppb, Gnl3, Gpatch4, Gpr18,
Gpr31b, Gpr65, Gpr84, Gvin3, H2-D1, H2-T23, Hcar2, Hebp1, Helz2, Cpd, Hsd17b12, Ier3, Ifi204, Ifi209, Ifi30, Ifi35, Ifit1, Ifitm2, Ifitm3, Igfbp6, Igsf6, Igtp, Il15ra, Il18bp, Il1r2,
Il2rg, Il4ra, Impdh2, Iqgap1, Irf7, Isg15, Kif2c, Lgals3bp, Lilrb4a, Lrrc59, Ly6e, Ly6i, Map3k8, Mettl1, Mfsd12, Mif4gd, Milr1, Mitd1, Mgat2, Mrps18b, Mrto4, Ms4a4c, Ms4a6b, Ms4a6c, Ms4a6d,
Msr1, Nfkbia, Nhp2, Nlrc5, Nop16, Nt5c, Nucb2, Nupr1, Oas1a, Oasl2, Pdlim7, Pex16, Pgd, Phf11b, Pilra, Pilrb1, Pilrb2, Pim1, Pirb, Pla2g7, Plin2, Ppa1, Pram1, Psat1, Psme1,
Rab32, Rack1, Rbm3, Relt, Ripor2, Rnf149, Rpf2, Rpl12, Rpl14, Rps18, Rps27a, Rps27a-ps2, Rps8, Rpsa, Rpsa-ps10, Rtcb, Rtp4, Samd9l, Sbno2, Sdc3, Selenow, Spp1, Shisa5, Siglec1, Siglece,
Slc13a3, Slc15a3, Slc1a5, Slc2a6, Slc31a2, Slc33a2, Slc39a14, Slfn2, Slfn5, Smim3, Smpdl3b, Snhg16, Snx1, Soat2, Socs3, Xdh, Sp100, Spint1, Srgn, Stat2, Sult1a1, Tagln2, Tapbpl, Tars2, Tha1,
Timm10, Tmbim1, Tmed1, Tmem106a, Tmem268, Tmem97, Tnfrsf12a, Tnfsf13, Tpd52, Tpst1, Treml2, Treml6, Trex1, Trim30b, Tspo, Tuba1c, Tubb4b, Ucp2, Usp18, Wdr74, Xaf1, Zbp1, Zc3h12d, Zdhhc12, Zfas1

Down-regulated or lower (250):
Gm3739, Bend6, Ppfibp2, Il7r, Padi2, Tmem263, Col27a1, St3gal2, Tns3, Gpr137b, Qki, Myo18b, Clstn1, Maged2, 2610042L04Rik, Cmtm6, St6gal1, Bhlhb9, Tet1, Dennd6a, Upk1b, Tent5c, Duoxa1, Klhl25, Prkacb,
Mast4, Sv2a, Sema6d, Ets1, Mgll, Trio, Nav1, Arap3, Rhobtb1, P3h2, Ap3m2, Hlf, Ncoa4, Slmap, Purb, Lamtor3l, Tgfbr1, Hmg20a, Snn, Wdr41, Cep170, Zfp658, Thrsp, Epb41l2, Jup,
Tbc1d5, Atp8a2, Tmem144, Nhsl2, Lims1, Nadk2, Whrn, Tnfrsf17, Peak1, Tmem135, Ccdc162, Bbs9, Epn2, Natd1, Lrrc39, Nav2, S1pr1, Rbfox1, Elmo1, Ctnnd2, Helz, Ttc3, Ezh1, Rcbtb2, Amz1,
Spart, Sbf2, Plcl2, Arsk, Gabbr1, Arhgef6, Styxl2, Rasgrp3, Prkca, Mbnl1, Marf1, Tln2, Srgap2, Igf2bp2, P2ry12, Pik3cg, Fmo5, Gpr155, Lmo2, Hp1bp3, Sall1, Rapsn, Npnt, Gimap6, Mpeg1,
Zfhx3, Hsf2bp, Rere, Sema4g, Macf1, Pyroxd2, Cask, Snx29, Naa35, Smap2, Cyfip1, Slc12a2, Ivns1abp, Usp11, Tmc7, Dip2b, Plxna4, Cdh23, Gimap9, Tut4, Oxr1, Zbtb38, Ptpre, Sox4, Arid3b,
Sh3kbp1, Plekha2, Gab1, Plcl1, Kpna3, Tef, Pmepa1, Serpine2, D630045J12Rik, Adcy8, Inpp4b, Csmd3, Zfp334, Siglech, Abcb4, Pals1, Asb10, Cbfa2t3, Mboat1, Timp2, Amfr, Dcbld2, Klhdc8b, Frmd4b, Etv5,
Tjp1, Tbc1d31, D3Ertd751e, Med13l, Lpin2, St3gal6, Cttnbp2nl, Kcnma1, Ano7, Klhl23, Ralgps2, Zscan18, Lpin1, Tgfa, Ubash3b, Srpk3, Etv1, Angptl7, Tlr5, Ccng2, Zhx3, Numb, Ramp1, Mmp11, Abcg3,
Arhgap18, Lypd6, Stag2, Fat3, Tacc1, Pitpnc1, Myo1b, Rab31, Ccni, Nckap1l, Srl, Herc2, Tmem64, Abi2, H2-Ob, Sec23a, Clasp2, Cep68, Gm3164, Oxct1, Atp2c1, Pwwp2a, Txndc16, Gm3468, Pdk1,
Ppm1l, Idh2, Narf, Pde3b, Rock2, Gm3636, Tppp, Gm3248, Nr1d2, Zfp69, Gm3667, Pde8b, D7Ertd443e, Gm2237, Prox1, Ube2j1, Eeig2, Golm1, Armcx2, Pcmtd1, Ptafr, Rab6b, Arhgap12, Cass4, Apbb2,
Adgrl2, Clcf1, Garnl3, Sirpa, Ro60, Gm7694, Gprasp1, Fcrl1, Slc18b1, Arhgap5, Klrd1, Gpr34, Ebf3, Sft2d2, B4galt6, Chn2, Nbeal2, Myo1d, Cadm1, Abcd3, Top3a, Plxdc2, Rasal3, Slc40a1, Gprasp2

Gene list: Microglial Reaction Revealed Individual GSE109834 1
Study: GSE109834
